Organism: Homo sapiens
Source: Enrichr library LINCS L1000 Chem Pert
Set type: genes differentially expressed after treatment with a drug or compound
Resource: https://clue.io/

Up-regulated or higher (74):
LOXL1 FAM234B TMEM258 JAK3 AASS ANKRD12 GNL3L CASKIN2 DMAC2L CDK6 PRNP NRF1 PKP3 CEP97 DGCR6L ELK1 RGS2 XK CLN3 COQ8A BMP3 PRY NR2F6 NPBWR2 MAU2
DDB2 DTNA ST3GAL6 ABI2 FRZB ALDOB CTRB2 ITGB3 PTK2B AZGP1 EPS8 APOE PLPBP EGR1 KHDRBS3 ITGA5 FBLN2 AKAP9 DYNC1LI1 FUBP1 PMPCA MAPK9 SNX13 DNAJB2 RARB
MPZL1 LEPR DDIT4 KAT7 EP300 SMC1A MPC2 SLC25A46 SPACA9 COL6A2 PPIE CD81 ALOX5AP F13B SYNGR3 ABCA1 INVS KCNK5 IL16 RNF34 PMP22 MBD2 GYS1 PNLIPRP2

Down-regulated or lower (95):
ADCK2, ADCY2, ADGRE3, AKT1, ALOX12, ALOX12B, AMIGO2, APMAP, APRT, ARHGAP35, ARL1, ATF4, ATP6V1D, AVEN, BCL6, BCLAF1, BMP1, C22orf31, CA4, CADM4, CALM3, CALR, CAMLG, CCL19, CCL5,
CCNC, CCNP, CCT8, CD27, CDC14B, CDC25A, CDC42BPA, CDKL3, CDKN2D, CEBPB, CEBPD, CENPC, CIAO3, CLINT1, CORO1A, CPA2, CYP1A1, DDX18, DECR2, DEGS1, DKFZP434A062, DLGAP5, DNAJC22, DOCK9, EED,
EEF1D, EML3, EPHX2, ESRRA, FAM162A, FBXL12, FBXO5, FLJ11292, GABRG2, GABRR2, GK, H2AC6, H2BC8, HACD3, HAUS7, HDAC6, HGF, HMBS, HSF1, HSPG2, HUS1, IARS2, IER3IP1, IGFBP1, IKBKE,
KIAA0319L, LRRC41, LSR, MROH9, MTFR1, NENF, ODAD2, PHC1, PIP4K2B, RRP8, RUVBL1, SEC22B, STAT5B, TEAD3, TEDC2, TGFBR2, TJP1, TMEM230, WASHC4, YRDC

Set: CPC012 NPC 24H-BRD-K10554164-10.0
